CPC017 HT29 6H-norpramin-10.0
Homo sapiens, Enrichr library LINCS L1000 Chem Pert

Set type: genes differentially expressed after treatment with a drug or compound
Resource: https://clue.io/

Up-regulated or higher (30):
- ABL1 (ABL proto-oncogene 1, non-receptor tyrosine kinase)
- EDA (ectodysplasin A)
- ARHGAP28 (Rho GTPase activating protein 28)
- AMT (aminomethyltransferase)
- CFAP45 (cilia and flagella associated protein 45)
- CAPZA2 (capping actin protein of muscle Z-line subunit alpha 2)
- CRISP1 (cysteine rich secretory protein 1)
- CASP10 (caspase 10)
- CBFA2T2 (CBFA2/RUNX1 partner transcriptional co-repressor 2)
- BATF (basic leucine zipper ATF-like transcription factor)
- AMZ2 (archaelysin family metallopeptidase 2)
- SPAG7 (sperm associated antigen 7)
- CA12 (carbonic anhydrase 12)
- ITGB5 (integrin subunit beta 5)
- ADH5 (alcohol dehydrogenase 5 (class III), chi polypeptide)
- PLXDC1 (plexin domain containing 1)
- ACTB (actin beta)
- SMC1A (structural maintenance of chromosomes 1A)
- PLS1 (plastin 1)
- DNAI2 (dynein axonemal intermediate chain 2)
- CCDC144A (coiled-coil domain containing 144A)
- DLGAP4 (DLG associated protein 4)
- DSG2 (desmoglein 2)
- NAXD (NAD(P)HX dehydratase)
- BET1 (Bet1 golgi vesicular membrane trafficking protein)
- SORBS3 (sorbin and SH3 domain containing 3)
- CLPX (caseinolytic mitochondrial matrix peptidase chaperone subunit X)
- NOTCH1 (notch receptor 1)
- EP400 (E1A binding protein p400)
- C5 (complement C5)

Down-regulated or lower (11):
- KIF18B (kinesin family member 18B)
- KLHL26 (kelch like family member 26)
- GGCX (gamma-glutamyl carboxylase)
- HADHA (hydroxyacyl-CoA dehydrogenase trifunctional multienzyme complex subunit alpha)
- SEC22B (SEC22 homolog B, vesicle trafficking protein)
- KLHL20 (kelch like family member 20)
- SYNRG (synergin gamma)
- BIRC3 (baculoviral IAP repeat containing 3)
- WASHC3 (WASH complex subunit 3)
- BCL7A (BAF chromatin remodeling complex subunit BCL7A)
- DKFZP434A062 (uncharacterized LOC26102)
